skin squamous cell carcinoma DOID-3151 human GSE2503 sample 627
Homo sapiens, Enrichr library Disease Perturbations from GEO

Study: GSE2503
Set type: genes differentially expressed in disease samples or models against controls
Resource: http://www.ncbi.nlm.nih.gov/geo/

Up-regulated or higher (227):
ABLIM1 ACTB ACTG1 ACTN1 ACTN4 ACTR3 ADAR AKR1B10 ANXA1 AQP3 ARG1 ARL5A ARPC1A ARPC1B ARPC2 ATP1A1 ATP1B3 BASP1 BEX3 BLOC1S5 BTG1 C1S CA2 CALML3 CALML5
CCT5 CD24 CD74 CD9 CDH3 CDSN CFL1 CKAP4 CLCA2 COL1A1 COL1A2 COL3A1 COL4A1 COL4A2 COL5A1 COL5A2 COL6A2 COL6A3 CORO1C CRABP2 CRCT1 CSTA CSTB CTSB CTSC
CXCL1 CXCL13 CXCL8 CYAT1 DDIT4 DDX21 DEFB4A DSC1 DSC2 DSC3 DSG1 DSG3 DSP DUSP14 DYNLL1 EIF4A1 EIF4G2 ENAH ENO1 ERH FABP5 FERMT1 FGFBP1 FN1 FSCN1
FTH1P5 GALNT6 GAPDH GARS1 GGCT GGH GJA1 GRN GSTP1 H3-3B HAL HBA1 HBB HIF1A HIGD1A HLA-A HLA-B HMGB1 HNRNPA2B1 HNRNPK HPSE HSP90AA1 HSPA5 HSPA8 HSPB1
IFI27 IFITM3 IGFBP4 IGHG2 IGK IGKC IGKV3D-15 IGL IGLC7 IGLL3P IGLV1-44 IL1B IL36G ITGA6 IVL JUP KLK10 KLK5 KLK6 KLK7 KLK8 KRT13 KRT14 KRT16 KRT17
KRT5 KRT6A KRT6B KRT6C KRT9 LAD1 LAMA3 LAMB3 LCN2 LDHA LGALS3BP LIMA1 LTF LUM LYPD3 MAFB MALL MAPK6 MICALL1 MMP1 MMP12 MMP2 MMP3 MMP9 MSN
MT2A MYH9 NDRG1 NUCLEOLIN ODC1 P4HB PABPC1 PCBP1 PDLIM1 PERP PFN1 PI3 PIEZO1 PIM1 PITPNB PKM PKP1 PLBD1 PLS3 PPIA PPP4R1 PRDX1 PSAP PSME2 RAB25
RAB31 RAC1 RAN RHCG RPS26 S100A10 S100A11 S100A14 S100A2 S100A7 S100A8 S100A9 S100P SAT1 SERPINB13 SERPINB2 SERPINB3 SERPINB4 SERPINB5 SFN SGK1 SH3BGRL3 SLC38A1 SLC39A6 SLC7A5
SLPI SNAI2 SPRR1A SPRR1B SPRR2B SPRR3 TAGLN2 TCN1 TGM1 THBS2 TMEM45A TMPRSS11D TMSB10 TMSB4X TNC TPBG TUBA1B TUBA1C TUBA4A TUBB3 TUBB4B TUBB6 U2AF1 UBA1 YWHAQ
YWHAZ ZNF185

Down-regulated or lower (373):
A2M, ABCD3, ACADM, ACADVL, ACAT1, ACAT2, ACO1, ACOT2, ACP6, ACSBG1, ACSL1, ACTA1, ACTA2, ACTC1, ADD3, ADH1B, ADIPOQ, AHNAK2, AKR1A1, AKR1C3, ALCAM, ALDH2, ALDH3A2, ALDH3B2, ALDH9A1,
ALOX15B, ANXA2, ANXA2P2, ANXA8, APMAP, APOC1, APOD, ARL6IP5, ARMCX6, ATF3, ATP2A1, ATP5F1A, ATP5F1B, ATP5F1C, ATP5F1E, ATP5MC3, ATP5MF, ATP5MG, ATP5PB, ATP5PF, ATP5PO, ATRAID, B2M, BPY2, BTF3,
BZW2, C3, CALM2, CCNI, CCT4, CD59, CD63, CEBPA, CFD, CFH, CHCHD2, CHI3L1, CIDEA, CIDEC, CILP, CIRBP, CKM, COX5A, COX5B, COX6B1, COX6C, COX7A1, COX7A2, COX7B, COX7C,
COXFA4, CPA3, CRAT, CREG1, CRYAB, CS, CSRP3, CST6, CUTA, CXCL12, CXCL14, CYB5A, CYB5R3, CYC1, DBI, DCN, DCXR, DEGS1, DHCR24, DHCR7, DPYSL2, DUSP1, ECHS1, EEF1A1, EEF1B2,
EEF1D, EEF1G, EEF2, EIF3E, EIF3F, EIF3G, EIF3H, EIF3K, EIF3L, EIF4A2, ELOVL5, EMP2, ENO3, ETFA, F13A1, FA2H, FABP4, FADS1, FADS2, FAR2, FAU, FBL, FGFR3, FHL1, FLG,
FLNC, FOS, FOSB, GATA3, GATM, GNG5, GNPAT, GPNMB, GPX3, GPX4, GSTA4, GTF3A, HADHB, HINT1, HLA-DQB2, HMGCL, HMGCS1, HMGN2, HMGN3, HOPX, HSD11B1, HSD17B10, HSD3B1, HSPA1A, HSPB8,
HUWE1, ID4, IDH1, INSIG1, ISCU, ITM2B, JTB, KLF4, KLHDC2, KLHL41, KRT1, KRT10, KRT15, KRT2, KRT31, KRT85, LCE2B, LGALS1, LGALS3, LGALS7B, LORICRIN, MB, MDH1, MGP, MGST3,
MKNK2, MORF4L1, MPC1, MPC2, MRPL33, MSMO1, MSRB1, MT1H, MT1HL1, MTCH1, MXRA7, MYBPC1, MYBPC2, MYH1, MYH2, MYL1, MYL11, MYL12B, MYLK, MYOT, NCOA4, NDUFA1, NDUFA6, NDUFB11, NDUFB2,
NDUFB4, NDUFB5, NDUFB6, NDUFC2, NDUFS4, NDUFV2, NEB, NFE2L2, NGRN, NNMT, NOP53, NPTN, NSA2, OLA1, OPHN1, OPRPN, PARK7, PDHB, PEBP1, PFDN5, PFKM, PGM1, PGRMC1, PHB2, PIGP,
PIP, PLA2G2A, PLIN1, PLIN2, PLPP1, PLPP3, PMP22, PON3, PPP1R3C, PRDX2, PSMG2, PTPRO, PTTG1IP, PXMP4, QARS, RACK1, REEP5, RPL10, RPL10A, RPL12, RPL13, RPL13A, RPL13AP6, RPL14, RPL15,
RPL17, RPL18AP3, RPL19, RPL21, RPL22, RPL23, RPL23A, RPL24, RPL26, RPL27, RPL27A, RPL28, RPL29, RPL3, RPL30, RPL31, RPL32, RPL34, RPL35, RPL35A, RPL36, RPL36A, RPL37, RPL39, RPL4,
RPL41, RPL5, RPL6, RPL7, RPL7A, RPL8, RPL9, RPLP0, RPLP1, RPS11, RPS12, RPS13, RPS14, RPS14P3, RPS15, RPS15A, RPS16, RPS17, RPS18, RPS19, RPS2, RPS20, RPS21, RPS23, RPS24,
RPS25, RPS27, RPS27A, RPS27L, RPS29, RPS3, RPS3A, RPS4X, RPS5, RPS6, RPS7, RPS8, RPS9, RPSA, RTN4, RTRAF, RWDD1, S100A4, S100A6, SCEL, SCGB1D2, SCGB2A2, SCP2, SELENOP, SELENOW,
SERF2, SH3YL1, SKP1, SLC25A5, SLC25A6, SMPDL3A, SMPX, SOD1, SPARCL1, SPCS1, SPP1, SRD5A1, SRPX, ST13, STARD7, SUCLG1, TAGLN, TALDO1, TCEAL4, TCHH, TECR, TFRC, TGFBR3, TMA7, TMED3,
TMEM164, TMEM97, TNNC2, TNNI2, TNXA, TOMM6, TOMM7, TPM1, TPSAB1, TPSB2, TPT1, TST, TTN, TUBA1A, TYRP1, UBA52, UBC, UQCR11, UQCRFS1, UQCRH, UQCRQ, VPS51, WDR83OS
